Organism: Homo sapiens
Source: Enrichr library LINCS L1000 Chem Pert
Set type: genes differentially expressed after treatment with a drug or compound
Resource: https://clue.io/

Up-regulated or higher (97):
PPBP, ST13, DNAJC12, GLUL, DNAJB9, BAG3, PKIG, DAB2, DNAJB1, MAOA, MSMB, F13A1, CES1, HSP90B1, S100A9, ABAT, TBX3, MAPT, S100A8, NAV2, CRABP1, XBP1, KRT6B, PER1, PLCB1,
MT1E, PIK3R3, MERTK, GREB1, CDK19, HSPA8, MLLT11, KRT5, NEBL, KRT8, KRT19, TTN, P4HA2, FXR1, QPRT, DDAH1, GADD45B, TPD52L1, ARMCX1, LTBP1, NUDT9, ARMCX3, TNNC1, MYL9, MAGED2,
TSPAN13, CFB, HSP90AB1, CRYAB, COL4A5, SNHG32, SCUBE2, UGDH, RBM47, AFF1, FNDC3A, H2AC6, SLC11A2, MAOB, HSPH1, PRSS23, ZBTB16, PPP1R3C, ECHDC2, DNAJB4, CKS2, ACSM3, SPR, HMOX1, CHORDC1,
ZDHHC11, CKM, TACSTD2, LTBP2, ORM1, TIMP3, ATF5, SAT1, SLC39A6, CRABP2, PENK, HSPB8, STC2, MYL1, HSPD1, MARCHF8, SLN, ZDHHC6, ACTA1, PIK3C2A, CHI3L1, AHSA1

Down-regulated or lower (108):
MET, JUN, PLAC8, IGFBP3, MCUB, CLEC2B, WWTR1, DPYSL2, AK4, AMIGO2, TLCD3A, TYMS, ANXA1, CSTA, IER2, STK17A, RRM2, TNC, GNG11, FXYD5, DUSP6, SLC20A1, GINS2, MCM4, MCM10,
TCFL5, ELOVL6, FABP4, CDK2, ELK3, HPF1, SOX9, AKAP12, USP1, DUSP4, FOSL1, DCLK1, PPARG, MYC, PHLDA2, NEFL, MPZL2, CDC45, DTL, ASRGL1, IFRD2, CHL1, DHFR, RFC2, CCNE2,
CDH6, INAVA, DUSP7, RFC4, PSPH, MCM5, EFNB2, ID1, PRIM1, MCM6, SNAI2, CENPU, ITGA6, FABP5, NRN1, EIF5A, RAD51C, CDCA4, SNX7, GNG12, PXMP2, CALML5, FAR2, MAPK9, WSB2,
RUNX3, FABP7, ALDH1A3, ADRB2, LIG1, STEAP3, DEGS1, RFC5, CCL2, NASP, CTNNAL1, EFHD2, IFI16, MCM3, LIF, KLF4, OSBPL10, AHNAK2, PLAU, VIM, H2AX, CDKN1A, CDC7, ARL4C, STX1A,
IER3, EZH2, CARD10, BHLHE40, EPHA2, MCM2, RPS6KA1, TFDP1

Set: LJP005 HCC515 24H-NVP-AUY922-0.12
